Organism: Rattus norvegicus
Source: Enrichr library TG GATES 2020
Set type: genes differentially expressed in rat or human cells and tissues after a compound
Resource: https://toxico.nibiohn.go.jp/english/

Genes (184):
Abcc4, Abhd2, Acly, Acsm2, Adam15, Adgrv1, Adora2b, Ahsp, Akr7a3, Alas2, Aldh1a1, Aldh1b1, Alg12, Alox15, Angptl4, Anxa7, Apex1, Arhgap1, Asb5, Asns, Atp5if1, Bmf, Bmp4, Ca2, Ca3,
Cavin3, Cd163, Cd52, Cd63, Cd99l2, Ceacam1, Cimap1b, Clic2, Cmya5, Comtd1, Coq10a, Cped1, Creg1, Crem, Csad, Cxcl12, Cyfip2, Cyp17a1, Cyp1a1, Cyp1a2, Cyp26b1, Cyp2t1, Cyp3a23-3a1, Cystm1, Dhdds,
Eef1e1, Enc1, Epb41l1, Ephx1, Erg28, Evc, Extl1, Fam120c, Fam89a, Fn3k, Gale, Gls2, Glyatl2, Gmppb, Gmps, Gnmt, Gosr1, Gpm6a, Gpm6b, Gpnmb, Gsr, Gsta3, Gstm2, Gstm4, Gstt1,
Gstt3, H6pd, Hemgn, Hibch, Hmox1, Hsf1, Htatip2, Igf2bp3, Igfals, Igfbp3, Igg-2a, IGHM, Igsf6, Inhba, Islr, Isyna1, Itga7, Kel, Kxd1, Lect2, Lgals3, LOC100912602, LOC102550606, LOC102551129, LOC134484068,
LOC501038, Lox, Ltc4s, Mcpt1, Me1, Mgst2, Mif, Mmd2, Mrpl49, Msh3, E2f2, Mvd, Myo5c, Narf, Ndufaf4, Nek6, Nim1k, Nox4, Nqo1, Nrep, Paqr7, Pdgfrb, Pdzrn3, Phgdh, Pla2g12a,
Pld3, Pnpla3, Popdc2, Poteml2, Pou6f1, Prkacb, PRSS43, Psat1, Psmd14, Ptprf, R3hdm2, Rab30, Reep6, Retreg1, Rexo2, Rgs16, Rgs4, Rgs5, Rhag, Rhd, Scrn1, Sds, Serpina6, Serpine2, Sez6,
Sh3bgrl, Slamf9, Slc17a3, Slc22a5, Slc22a7, Slc34a2, Slc35b4, Ca1, Slc40a1, Slc4a1, Slc6a6, Slc6a9, Slco1a6, Sp6, Spin2b, Spta1, Stac3, Stat3, Steap3, Syf2, Thrsp, Tma16, Tmem144, Tmem150c, Tmem97, Tstd1,
Ubxn2a, Ugdh, Uggt1, Ugt2b1, Uroc1, Vps37b, Zfp593, Zwint

Gene set: 7d PCT
